Organism: Homo sapiens
Source: Enrichr library LINCS L1000 Chem Pert
Set type: genes differentially expressed after treatment with a drug or compound
Resource: https://clue.io/

Up-regulated or higher (97):
- AASS (aminoadipate-semialdehyde synthase)
- ABCE1 (ATP binding cassette subfamily E member 1)
- ACAA2 (acetyl-CoA acyltransferase 2)
- AHR (aryl hydrocarbon receptor)
- ALG12 (ALG12 alpha-1,6-mannosyltransferase)
- ARHGAP19 (Rho GTPase activating protein 19)
- ARHGAP22 (Rho GTPase activating protein 22)
- ARHGDIA (Rho GDP dissociation inhibitor alpha)
- ARHGEF10 (Rho guanine nucleotide exchange factor 10)
- ATRAID (all-trans retinoic acid induced differentiation factor)
- BAG3 (BAG cochaperone 3)
- CACTIN (cactin, spliceosome C complex subunit)
- CALM1 (calmodulin 1)
- CAST (calpastatin)
- CCDC144A (coiled-coil domain containing 144A)
- CCKBR (cholecystokinin B receptor)
- CCND2 (cyclin D2)
- CD4 (CD4 molecule)
- COCH (cochlin)
- COL19A1 (collagen type XIX alpha 1 chain)
- COPZ1 (coat protein complex I subunit zeta 1)
- COPZ2 (coat protein complex I subunit zeta 2)
- CREB1 (cAMP responsive element binding protein 1)
- CSK (C-terminal Src kinase)
- CTAG2 (cancer/testis antigen 2)
- CYP1A2 (cytochrome P450 family 1 subfamily A member 2)
- DIMT1 (DIM1 rRNA methyltransferase and ribosome maturation factor)
- DNM1L (dynamin 1L)
- DUSP14 (dual specificity phosphatase 14)
- EIF4E (eukaryotic translation initiation factor 4E)
- ELAC2 (elaC ribonuclease Z 2)
- ESYT1 (extended synaptotagmin 1)
- ETAA1 (ETAA1 activator of ATR kinase)
- ETV2 (ETS variant transcription factor 2)
- FERMT2 (FERM domain containing kindlin 2)
- GNAI3 (G protein subunit alpha i3)
- GPD2 (glycerol-3-phosphate dehydrogenase 2)
- HMGA2 (high mobility group AT-hook 2)
- HSPG2 (heparan sulfate proteoglycan 2)
- IDH3A (isocitrate dehydrogenase (NAD(+)) 3 catalytic subunit alpha)
- IFI44 (interferon induced protein 44)
- IFRD1 (interferon related developmental regulator 1)
- IGF1R (insulin like growth factor 1 receptor)
- IQGAP1 (IQ motif containing GTPase activating protein 1)
- ITGBL1 (integrin subunit beta like 1)
- ITIH4 (inter-alpha-trypsin inhibitor heavy chain 4)
- KCNJ12 (potassium inwardly rectifying channel subfamily J member 12)
- KCNJ5 (potassium inwardly rectifying channel subfamily J member 5)
- KDM4A (lysine demethylase 4A)
- LSM14A (LSM14A mRNA processing body assembly factor)
- MEST (mesoderm specific transcript)
- MVB12B (multivesicular body subunit 12B)
- NFKBIB (NFKB inhibitor beta)
- NOS3 (nitric oxide synthase 3)
- NOX1 (NADPH oxidase 1)
- OGT (O-linked N-acetylglucosamine (GlcNAc) transferase)
- P2RY14 (purinergic receptor P2Y14)
- P2RY2 (purinergic receptor P2Y2)
- PAGR1 (PAXIP1 associated glutamate rich protein 1)
- PARM1 (prostate androgen-regulated mucin-like protein 1)
- PGGT1B (protein geranylgeranyltransferase type I subunit beta)
- PKP3 (plakophilin 3)
- PLIN3 (perilipin 3)
- PNLIPRP2 (pancreatic lipase related protein 2 (gene/pseudogene))
- POLR1HASP (POLR1H antisense, pseudogene)
- POU3F2 (POU class 3 homeobox 2)
- PRR5 (proline rich 5)
- PTMA (prothymosin alpha)
- PTPN21 (protein tyrosine phosphatase non-receptor type 21)
- RBCK1 (RANBP2-type and C3HC4-type zinc finger containing 1)
- RTN3 (reticulon 3)
- SIGLEC8 (sialic acid binding Ig like lectin 8)
- SLCO5A1 (solute carrier organic anion transporter family member 5A1)
- SNHG20 (small nucleolar RNA host gene 20)
- SPICE1 (spindle and centriole associated protein 1)
- SRCAP (Snf2 related CREBBP activator protein)
- TAFAZZIN (tafazzin, phospholipid-lysophospholipid transacylase)
- TCP10L3 (t-complex 10 like 3 (pseudogene))
- THAP12 (THAP domain containing 12)
- TRIB2 (tribbles pseudokinase 2)
- TXNRD1 (thioredoxin reductase 1)
- ULK2 (unc-51 like autophagy activating kinase 2)
- VEGFA (vascular endothelial growth factor A)
- ZNF365 (zinc finger protein 365)
- ZNF783 (zinc finger protein 783)
- ZNF79 (zinc finger protein 79)
- ZNF839 (zinc finger protein 839)
- ZNF84 (zinc finger protein 84)
- ZNF93 (zinc finger protein 93)
- ZNHIT1 (zinc finger HIT-type containing 1)
- ZNHIT2 (zinc finger HIT-type containing 2)
- ZNHIT6 (zinc finger HIT-type containing 6)
- ZNRF4 (zinc and ring finger 4)
- ZP2 (zona pellucida glycoprotein 2)
- ZPBP (zona pellucida binding protein)
- ZRSR2 (zinc finger CCCH-type, RNA binding motif and serine/arginine rich 2)
- ZSCAN12 (zinc finger and SCAN domain containing 12)

Down-regulated or lower (101):
- PLXND1 (plexin D1)
- ABCA5 (ATP binding cassette subfamily A member 5)
- FAM120A (family with sequence similarity 120 member A)
- IL18RAP (interleukin 18 receptor accessory protein)
- CALML4 (calmodulin like 4)
- DPYD (dihydropyrimidine dehydrogenase)
- BTC (betacellulin)
- ADRB3 (adrenoceptor beta 3)
- PTK2B (protein tyrosine kinase 2 beta)
- G3BP2 (G3BP stress granule assembly factor 2)
- MMP1 (matrix metallopeptidase 1)
- ADGRV1 (adhesion G protein-coupled receptor V1)
- ACTL7A (actin like 7A)
- CNTLN (centlein)
- RAI14 (retinoic acid induced 14)
- EIF3H (eukaryotic translation initiation factor 3 subunit H)
- CSTF1 (cleavage stimulation factor subunit 1)
- CYP3A43 (cytochrome P450 family 3 subfamily A member 43)
- CEACAM5 (CEA cell adhesion molecule 5)
- TMEM230 (transmembrane protein 230)
- CDT1 (chromatin licensing and DNA replication factor 1)
- LINC00588 (long independently transcribed non-coding RNA 588)
- BID (BH3 interacting domain death agonist)
- EAF2 (ELL associated factor 2)
- SIRT5 (sirtuin 5)
- DPT (dermatopontin)
- HNRNPL (heterogeneous nuclear ribonucleoprotein L)
- BEX4 (brain expressed X-linked 4)
- AMZ2 (archaelysin family metallopeptidase 2)
- HSPH1 (heat shock protein family H (Hsp110) member 1)
- CASP3 (caspase 3)
- ADH1B (alcohol dehydrogenase 1B (class I), beta polypeptide)
- ADRB2 (adrenoceptor beta 2)
- CD14 (CD14 molecule)
- ABCF3 (ATP binding cassette subfamily F member 3)
- CALML5 (calmodulin like 5)
- FAM135A (family with sequence similarity 135 member A)
- CCHCR1 (coiled-coil alpha-helical rod protein 1)
- DYNC2LI1 (dynein cytoplasmic 2 light intermediate chain 1)
- ABCC3 (ATP binding cassette subfamily C member 3)
- CENPE (centromere protein E)
- MLN (motilin)
- ALDH1B1 (aldehyde dehydrogenase 1 family member B1)
- EVPL (envoplakin)
- OGT (O-linked N-acetylglucosamine (GlcNAc) transferase)
- METRN (meteorin, glial cell differentiation regulator)
- IGFBP1 (insulin like growth factor binding protein 1)
- ESRRA (estrogen related receptor alpha)
- CFLAR (CASP8 and FADD like apoptosis regulator)
- CNOT6 (CCR4-NOT transcription complex subunit 6)
- ITGB8 (integrin subunit beta 8)
- QTMAN (queuosine-tRNA mannosyltransferase)
- CRIPT (CXXC repeat containing interactor of PDZ3 domain)
- PSMC6 (proteasome 26S subunit, ATPase 6)
- WDR83OS (WD repeat domain 83 opposite strand)
- CPNE3 (copine 3)
- MAPKAPK2 (MAPK activated protein kinase 2)
- AGTR2 (angiotensin II receptor type 2)
- CDC14B (cell division cycle 14B)
- NALF2 (NALCN channel auxiliary factor 2)
- BRD3 (bromodomain containing 3)
- EXTL1 (exostosin like glycosyltransferase 1)
- DPY19L2P2 (DPY19L2 pseudogene 2)
- ADGRE5 (adhesion G protein-coupled receptor E5)
- FASTKD5 (FASTK mitochondrial RNA regulator 5)
- COASY (Coenzyme A synthase)
- MELK (maternal embryonic leucine zipper kinase)
- ESS2 (ess-2 spliceosome associated protein)
- CLDN14 (claudin 14)
- PPWD1 (peptidylprolyl isomerase domain and WD repeat containing 1)
- DRD3 (dopamine receptor D3)
- DAXX (death domain associated protein)
- CXCL13 (C-X-C motif chemokine ligand 13)
- IGL (immunoglobulin lambda locus)
- TOR1A (torsin family 1 member A)
- ABHD2 (abhydrolase domain containing 2, acylglycerol lipase)
- PRKACA (protein kinase cAMP-activated catalytic subunit alpha)
- HIKESHI (heat shock protein nuclear import factor hikeshi)
- ZSWIM1 (zinc finger SWIM-type containing 1)
- RECK (reversion inducing cysteine rich protein with kazal motifs)
- CEACAM6 (CEA cell adhesion molecule 6)
- CNGB3 (cyclic nucleotide gated channel subunit beta 3)
- GATA3 (GATA binding protein 3)
- GTPBP4 (GTP binding protein 4)
- TCF12 (transcription factor 12)
- ENPP1 (ectonucleotide pyrophosphatase/phosphodiesterase 1)
- BCAT2 (branched chain amino acid transaminase 2)
- BECN1 (beclin 1)
- ZNF862 (zinc finger protein 862)
- ABCA2 (ATP binding cassette subfamily A member 2)
- ASAP3 (ArfGAP with SH3 domain, ankyrin repeat and PH domain 3)
- PIN1 (peptidylprolyl cis/trans isomerase, NIMA-interacting 1)
- CD84 (CD84 molecule)
- APMAP (adipocyte plasma membrane associated protein)
- HLA-DRA (major histocompatibility complex, class II, DR alpha)
- COL8A1 (collagen type VIII alpha 1 chain)
- ANKRA2 (ankyrin repeat family A member 2)
- IFI44L (interferon induced protein 44 like)
- CASP2 (caspase 2)
- CNOT3 (CCR4-NOT transcription complex subunit 3)
- DHRS2 (dehydrogenase/reductase 2)

Set: CPC018 HT29 6H-forskolin-10.0
